Gene set: CRCGN015_MCF10A_48H:A09
Species: Homo sapiens
Database: Harmonizome dataset Carcinogenome Chemical Perturbation Carcinogenicity Signatures
Description: potassium 1h-indol-3-yl sulfate 11.59 um perturbation at 48 h in MCF10A (Carcinogenome)
Set type: small molecule perturbation
Association: gene-small molecule perturbation associations by differential expression of gene following small molecule perturbation
Measurement: gene expression by L1000 assay

Increased expression (26):
TIPARP IER3 MAP7 HBA1 TALDO1 IL1B SRC MAMLD1 ARID3B PPARG PACSIN3 CLDN4 CLIC3 POLD4 AKR1C3 TXNRD1 C2CD2 RAC2 S100A7 RAP1B GRHL2 IL1A PRKCD CRCT1 SLC37A1
RPS6KA4

Decreased expression (10):
MSMO1, ANKRD10, HACD3, FOXJ3, NLRP4, XPC, PDLIM1, UBXN2B, MKKS, MIS12
